Set: STRN4
Species: Homo sapiens
Database: Harmonizome dataset CM4AI KOLF21J CRISPRi Gene Perturbation Atlas
Description: striatin, calmodulin binding protein 4.  (NCBI Entrez Gene Database, 29888)
Set type: gene perturbation
Association: gene-gene perturbation associations by differential expression of gene A following perturbation of gene B
Measurement: gene expression by RNA-seq

Increased expression (282):
TMEM86B, APOBEC3G, SMPX, OR4D1, PCDHA11, TBX10, C17orf100, IL32, MSC, CPTP, RASGRP2, SLC5A5, PCDH9, KCNS1, DPF3, IDO2, SH2D7, ATG9B, P2RY13, B3GNT4, UBE2L5, GOLGA6L7, TRHR, NCCRP1, HBZ,
DDIT3, PFKFB1, DACT3, STAB2, NPIPA2, LHX1, ANKRD35, SLC23A1, TAL2, TNNI1, LYNX1, SLC25A41, GPR26, PCDHGB3, GSTM5, AADACL3, AZGP1, NOL3, OLIG1, SSTR4, MFAP4, C19orf67, CA6, RFPL2, A1BG,
DPPA2, YY2, DLL4, GMNC, FOXJ1, NPIPA5, LRRC63, TAS2R19, CPLX4, CRYAA, TTLL2, OXCT2, KCNE4, CXCL2, GSG1, TNFRSF9, DRP2, PTGER4, WDR5B, THEMIS, CD164L2, UBA7, SLC28A2, MYL3, COXFA4L3,
FMO2, IQCF3, PIRT, RAB36, ATP4B, LTF, DLK2, LGSN, STARD6, LRRC3C, GLIPR1L2, OVOL1, FIMP1, KRT86, SCPPPQ1, APP-DT, CFAP97D2, H4C11, PEAK3, HJV, H1-6, ELFN2, KY, KIF13A, LAT,
ALX1, CCR9, EXOC3L4, CREB3L3, HLF, COL7A1, MIER3, RP1L1, PROKR1, CHRNG, ACTG2, SERPINA12, EXOG, CX3CL1, ZEB2, DNASE1L2, WEE2, MEP1B, SLC9A2, FAABTP, FCGR2A, PTGDR2, OAS3, SLC35D3, ACTL8,
OR2A7, ISM2, KLF12, SMPDL3A, SYCP2, EPPIN, SLC22A9, CAMK2A, P2RX1, NPPA, PCDHGB7, SLA, MORC1, CLEC7A, BOLL, PRSS54, SLC38A3, IER5L, CEP128, DPH5, ECM1, IL1RAP, HMGB4, PRRX1, SLC25A34,
EBF3, DSP, GLOD5, CDH10, CXCR6, ZDHHC11B, ZNF541, ALDH3B1, DNAH10, PCDHGA2, RGS11, TMEM139, LMOD2, RBMXL3, TUBA4B, CLIC5, TEX19, BRDT, CER1, CITED1, RERGL, TLDC2, CACNG3, LOXL4, SLC17A3,
NPY2R, MYOZ1, STOML3, MEIOB, CLNK, AZU1, PSTPIP1, EYA4, SGCA, ST8SIA4, GP1BA, ITGAL, PPP4R2, GOLGA8T, EBI3, FXYD2, BTG4, AHSG, KCNK15, TTC36, ADRA1B, IFNK, TEX38, TMEM156, SYTL4,
TRPM1, WNT4, PPP1R3G, GBX1, ANXA1, MMP10, SHBG, CNGB1, MAGEE1, CKMT2, ARHGEF6, CSAG1, SPESP1, MASP2, KDELR1, ADSS1, PIGK, ZDHHC16, RSL24D1, NIPAL1, KCMF1, EPM2AIP1, SEMA3B, TMEFF2, ZNF730,
PRKRIP1, USF3, EVC2, ZNF345, CASTOR2, AK4, RBSN, GNAO1, SPEF2, MRPL1, CEBPZ, NR6A1, NIT1, BAG5, ARHGAP45, MEIS2, ERBIN, CUEDC1, PDE6G, PDLIM3, IL6ST, TOB2, POLE, PTMS, ITGA3,
EHMT1, HCN4, ZFP64, R3HCC1L, CLP1, MNAT1, SUGCT, PGS1, NAT10, TRAPPC4, RBFOX1, MFGE8, EYA2, ADM, TMED1, FOXM1, RHOBTB1, VASN, MAP3K8, NSUN7, EPHX3, GMEB1, CAB39, TMEM42, ZNF557,
SLC68A1, RPS28, KLC1, EIF2S2, POR, WDR35, DCUN1D4

Decreased expression (139):
MTARC2, HCN3, ZNF449, ZNF800, C2, PTGR3, ASPG, LGR4, ZNF597, ZBED8, CUBN, RHBDF2, GREB1L, DAND5, EPO, NR1I2, PTGER3, STRN4, CELA2B, COL4A3, C2CD2L, SLC5A2, TRPV6, FNDC7, SNTG1,
TINCR, DEGS2, SMARCD3, CYB561D1, DACH1, PI15, ZNF488, SNPH, AMPD3, CD36, CACNG2, NACAD, PLEKHN1, ARMC9, MROH7, TENT5D, H2BC17, FBXL22, PPP1R3C, RAG1, SCUBE2, PLD6, SOSTDC1, SLC17A7, GOLGA8H,
OSCAR, GLYATL1B, CCDC78, ACOX2, PSD, SEC14L6, GAB3, IBA57, GDF6, PARVG, CALHM6, PABIR3, NUCB2, UBL4A, RAD23B, LAT2, ERCC5, ACP5, PLXNA4, RPGRIP1, ACAP3, TMEM87B, ATL1, CYP4V2, TMEM45A,
ACMSD, MPZ, MSANTD7, RUMY2, ACE, TRIM26, TGFBR1, CYSTM1, EXOSC8, NEU1, PAXBP1, NCAPG, DNMT3A, TEX2, METTL18, CDX4, GLYCTK, MMP21, SIX4, GLTP, EDEM3, ASAP3, SNRPD1, TPBG, LCORL,
SNX10, TMEM43, CREB3, HACD4, TTC39A, HDDC3, TMEM151B, ABCA7, UBXN8, MBLAC2, TUFM, ACTR3B, CD59, MGST1, CYFIP2, TMEM238, PBLD, ZNF416, VGLL3, FBLL1, PHF5A, SNF8, CCZ1B, ASRGL1, NMRAL1,
UIMC1, HAT1, PPIE, FAM114A2, TUBA1A, RAD52, SUMO2, MYL12B, PAPSS1, SHKBP1, VWA1, INSC, FKRP, RASA2
